LJP009 A549 24H-dasatinib-0.12
Homo sapiens, Enrichr library LINCS L1000 Chem Pert

Set type: genes differentially expressed after treatment with a drug or compound
Resource: https://clue.io/

Up-regulated or higher (22):
- ABCC3 (ATP binding cassette subfamily C member 3)
- AKR1C1 (aldo-keto reductase family 1 member C1)
- AKR1C2 (aldo-keto reductase family 1 member C2)
- AKR1C3 (aldo-keto reductase family 1 member C3)
- CCND2 (cyclin D2)
- CDH1 (cadherin 1)
- CEACAM6 (CEA cell adhesion molecule 6)
- CLU (clusterin)
- COBL (cordon-bleu WH2 repeat protein)
- CYBA (cytochrome b-245 alpha chain)
- MAOA (monoamine oxidase A)
- MLPH (melanophilin)
- NRIP1 (nuclear receptor interacting protein 1)
- P4HTM (prolyl 4-hydroxylase, transmembrane)
- PTGS2 (prostaglandin-endoperoxide synthase 2)
- RAP1GAP (RAP1 GTPase activating protein)
- RBM47 (RNA binding motif protein 47)
- RNF128 (ring finger protein 128)
- SELENBP1 (selenium binding protein 1)
- SPINT2 (serine peptidase inhibitor, Kunitz type 2)
- ST6GAL1 (ST6 beta-galactoside alpha-2,6-sialyltransferase 1)
- UGCG (UDP-glucose ceramide glucosyltransferase)

Down-regulated or lower (9):
FOSL1 SLC7A11 CCN1 ANXA3 TAF1D FEZ2 CCL2 DHRS2 SERPINE1
